Organism: Homo sapiens
Source: Enrichr library RNAseq Automatic GEO Signatures Human
Set type: genes differentially expressed between conditions of a GEO RNA-seq study

Up-regulated or higher (249):
ABCA3, AC007325.2, AC007325.4, AC093838.4, AC255361.1, AKAP17A, AMH, ANKRD54, ANO1, AP3D1, AQP1, ARFGEF2, ARFGEF3, ARID5A, ATP2C2, ATP6V0A4, BAHCC1, BAMBI, BET1L, BRD1, BRF1, BSPRY, C2orf72, C3orf52, CACTIN,
CALCOCO2, CASKIN1, CASZ1, CC2D1A, CCDC134, CCDC159, CCDC9, CCSAP, CD44, CDH1, CENPM, CHD6, CLASRP, CLDN8, CLIP1, CNNM3, CRAMP1, CSNK1E, CTSG, CXXC4, CYB5R3, CYP26B1, CYP2D7, CYTH2, DBI,
DDX51, DGKD, DGKZ, DHX38, DIDO1, DOT1L, DRC4, DUS1L, DUSP8, E4F1, ECE1, EEIG2, EHMT1, ELF5, ELOVL7, EN1, EWSR1, FAM110A, FAM157A, FAM184A, FAM204BP, FAM234B, FASN, FEM1A, FOXL1,
FZR1, GATA3, GPAT2, GPR146, GREM2, GRHL1, GRIN1, GSE1, H2AJ, H3-3B, HCG27, HIP1R, HIVEP3, HOXA9, HOXC10, HOXC13, HOXC9, HSPA1A, IDH3G, IFFO2, IGFALS, IQCE, IRX1, IRX2, IRX2-DT,
IRX3, IRX4, IRX5, ITIH6, KIF16B, KIT, KLC2, KRT17P2, KRT5, KRTAP5-1, LDLR, LDLRAD3, LIN37, LRP5L, LRRC56, LSG1, LYPD3, MAB21L3, MAPK8IP2, MAPKAPK2, MARK4, MAU2, MED16, MEF2D, MIDEAS,
MKNK2, MTSS1, MUS81, MYZAP, MZT2B, NAPA, NBPF6, NCAPH2, NDE1, NEBL, NHERF1, NKPD1, NMRAL1, NOMO1, NOTCH1, NPAS1, NPDC1, NT5C3AP1, NT5C3B, NUP188, OTX1, OVOL1, PACSIN2, PARP2, PCLO,
PCYT1A, PER2, PERM1, PES1, PHF2, PHKA1P1, PHLDB3, PIH1D1, PISD, PKD1, PKD1P1, PKD1P6, PLCXD1, PLEKHG4, PNKP, POLE, POLR3E, PPP6R2, PQBP1, PRSS27, PSD3, PTK6, RAD23A, RAPH1, RARA,
RELL1, REXO1, RGS3, RHOT2, RNF40, RNPS1, RP11-206L10.2, RP11-34P13.15, RP11-34P13.16, RP11-379K17.9, RP11-540D14.8, RP11-680G24.4, RP4-669L17.8, RPTOR, RXRA, SACK1F, SBDS, SEC16A, SELENOO, SEPTIN9, SESTD1, SETD1A, SF1, SF3A2, SIM1,
SLC16A13, SLC6A17, SLC9A1, SMAD3, SMARCD2, SMARCE1P1, SMC1A, SNRNP200, SOWAHC, SRCIN1, SREBF1, SREBF2, STOM, SUN1, SUPT6H, SYCP2, TAC3, TAF1C, TBX1, TBX15, TC2N, TECR, TLE3, TMEM259, TNC,
TNK2, TNNT3, TNPO2, TNRC18P1, TNXB, TRAF4, TRMT2A, TUBA5P, TUBB2A, TUBGCP6, TXLNG, TXNRD2, USP36, VAV3, WIF1, ZBTB7A, ZBTB7B, ZFX, ZNF335, ZNF598, ZNF750, ZNF805, ZNG1C, ZSWIM8

Down-regulated or lower (250):
AC069513.1, AC103563.5, AC108938.5, ACSM3, ADGRG2, ADH1A, ADH4, ADORA3, ALG1L10P, APOA1, APOC2, APOC4-APOC2, ASS1, ATP2B2, AXIN2, B3GNT3, BASP1P1, BBOX1, BHLHE41, C19orf33, C2orf78, C3, C4B_2, C7, CCDC6,
CCNA1, CD22, CD47, CDH2, CDH6, CDKL2, CEP41, CFI, CHCHD7, CHN1, CHODL, CHRNA1, CHRNA6, CLDN10, CLDN16, CLDN6, CLIC5, COL22A1, CRYGN, CSMD2, CTNNA2, DAZL, DCBLD1, DCBLD2, DCDC2,
DCSTAMP, DDIT4L, DNAH6, DNAJB13, DOK5, DPY19L2P2, DPYSL3, DRC11, EEF1A1P13, EFL1P1, EGFL6, EIF2S2P4, EMX2, ERC2, EYA4, FAT3, FBN3, FGF18, FOLR1, FOLR3, FOXI3, FOXQ1, FRMD5, FTH1P11, FTH1P23,
FZD10, GAS1, GJB1, GLIS3, GOLGA2P7, GPR173, GPR63, GRID2, GRIN2A, GRM1, GXYLT2, HKDC1, HMGA2, HNRNPA1P6, HP, HSPA8P5, HTR3A, IFI16, IGF2BP2, IGHM, IGHV1-24, IGHV3-73, IGKV1-16, IGKV1D-42, IGLV1-44,
ILDR2, IPO7P2, IQSEC3, ISCA1P6, ISL1, KCND2, KCNMB2, KIRREL1, KLHL14, KLK10, KLK11, KLK12, KLK6, KLK7, KLK8, LACTB2, LAMC2, LAMP5, LEMD1, LGR5, LHX9, LIMS1, LIMS3, LIMS4, LPAR3,
LRRC55, LRRTM1, LTBP2, LYPD1, LYPD2, MAEL, MECOM, MEIS1, METTL24, MGARP, MMP10, MMP23A, MPPED2, MROH5, MROH7-TTC4, MRPL33, MSLN, MUC16, MUC21, MUC4, MYH16, MYO3B, MYRF, NANOGP2, NPAS2,
NPAS3, NPR1, NRAP, NRK, NUS1P2, NXN, OGDHL, OLR1, PAEP, PAX8, PCDH7, PHTF1, PIWIL1, PKD1L2, PLAG1, PLEKHG1, PNMA2, PNOC, PRDX6, PRKCI, PRSS1, PRSS2, PRSS3P1, PRUNE2, PSAT1,
PSG7, PTENP1, PTGS1, PTP4A3, PTPRR, RAD51AP2, RASSF9, RFX4, RHEX, RIMBP2, RNF182, RNF2P1, ROS1, RP1, RP11-154D3.1, RP11-215A21.2, RP11-553P9.1, RP11-713H12.1, RP11-734J24.1, RP11-757G14.3, RP13-585F24.1, RPL36AP26, RPL39P3, RPL41P2, RPS20P35,
RYR2, SCGB2A1, SCNN1A, SIAH3, SIGLEC8, SIRT5, SLC13A5, SLC18B1, SLC1A3, SLC34A2, SLC39A10, SLC9A4, SLCO1B3, SLPI, SMARCE1P5, SOX17, SPATS2L, SPDYE14, SPDYE20P, SPON1, SSPN, ST6GALNAC1, ST6GALNAC5, STEAP1, STK33,
STXBP5L, STXBP6, SULT1C2, TAS2R42, TCF21, TENM4, TLR7, TLR8, TMEM255A, TMOD1, TMPRSS4, TMTC2, TRBV11-1, TRBV27, TSC22D1, UBD, UGT2B7, UPK1B, WFDC2, WFDC8, WNT7A, WT1, XKR4, XPR1, ZFP92

Gene set: Immune-Centric Exploration Brca2 Germline GSE141142 1
Study: GSE141142
